Organism: Homo sapiens
Source: Harmonizome dataset CMAP Signatures of Differentially Expressed Genes for Small Molecules
Set type: small molecule perturbation
Association: gene-small molecule associations by differential expression of gene following small molecule perturbation
Measurement: gene expression by microarray

Increased expression (99):
- AAK1 (AP2 associated kinase 1)
- ACTG2 (actin gamma 2, smooth muscle)
- ADARB1 (adenosine deaminase RNA specific B1)
- ADCY9 (adenylate cyclase 9)
- ADGRA2 (adhesion G protein-coupled receptor A2)
- AFF1 (ALF transcription elongation factor 1)
- AKAP8L (A-kinase anchoring protein 8 like)
- ALDOB (aldolase, fructose-bisphosphate B)
- ALPK1 (alpha kinase 1)
- ANO2 (anoctamin 2)
- ARMCX4 (armadillo repeat containing X-linked 4)
- ARNT (aryl hydrocarbon receptor nuclear translocator)
- BMP7 (bone morphogenetic protein 7)
- BORCS6 (BLOC-1 related complex subunit 6)
- BTF3P11 (basic transcription factor 3 pseudogene 11)
- CCR1 (C-C motif chemokine receptor 1)
- CD80 (CD80 molecule)
- CEACAM3 (CEA cell adhesion molecule 3)
- CLEC4A (C-type lectin domain family 4 member A)
- CORO2B (coronin 2B)
- CRAT (carnitine O-acetyltransferase)
- CRHR2 (corticotropin releasing hormone receptor 2)
- CYP2C9 (cytochrome P450 family 2 subfamily C member 9)
- CYTH4 (cytohesin 4)
- DCAF1 (DDB1 and CUL4 associated factor 1)
- DCT (dopachrome tautomerase)
- DGKQ (diacylglycerol kinase theta)
- DHRS12 (dehydrogenase/reductase 12)
- DIO2 (iodothyronine deiodinase 2)
- DKFZP434C153
- DOCK5 (dedicator of cytokinesis 5)
- FCAR (Fc alpha receptor)
- FUT2 (fucosyltransferase 2 (H blood group))
- GIPC2 (GIPC PDZ domain containing family member 2)
- GNG7 (G protein subunit gamma 7)
- GP6 (glycoprotein VI platelet)
- GRIK5 (glutamate ionotropic receptor kainate type subunit 5)
- GRIP2 (glutamate receptor interacting protein 2)
- GRM7 (glutamate metabotropic receptor 7)
- HIPK3 (homeodomain interacting protein kinase 3)
- HLCS (holocarboxylase synthetase)
- HNRNPM (heterogeneous nuclear ribonucleoprotein M)
- ICOSLG (inducible T cell costimulator ligand)
- IGL (immunoglobulin lambda locus)
- ING2 (inhibitor of growth family member 2)
- ING4 (inhibitor of growth family member 4)
- KAT2A (lysine acetyltransferase 2A)
- KCNAB1 (potassium voltage-gated channel subfamily A regulatory beta subunit 1)
- KIF1A (kinesin family member 1A)
- KRT32 (keratin 32)
- LIG3 (DNA ligase 3)
- LILRB3 (leukocyte immunoglobulin like receptor B3)
- LOC100127972
- LRRFIP1 (LRR binding FLII interacting protein 1)
- MAP2K6 (mitogen-activated protein kinase kinase 6)
- MMP25 (matrix metallopeptidase 25)
- NGDN (neuroguidin)
- NOP16 (NOP16 nucleolar protein)
- NPY2R (neuropeptide Y receptor Y2)
- NR5A2 (nuclear receptor subfamily 5 group A member 2)
- NUP54 (nucleoporin 54)
- P2RX7 (purinergic receptor P2X 7)
- PAIP2B (poly(A) binding protein interacting protein 2B)
- PARVA (parvin alpha)
- PDGFA (platelet derived growth factor subunit A)
- PHOX2A (paired like homeobox 2A)
- PIWIL2 (piwi like RNA-mediated gene silencing 2)
- PNMA2 (PNMA family member 2)
- POU5F1B (POU class 5 homeobox 1B)
- PPP4R4 (protein phosphatase 4 regulatory subunit 4)
- PTGDS (prostaglandin D2 synthase)
- PTPN21 (protein tyrosine phosphatase non-receptor type 21)
- PVRIG (PVR related immunoglobulin domain containing)
- RABEP2 (rabaptin, RAB GTPase binding effector protein 2)
- RIF1 (replication timing regulatory factor 1)
- RIMS2 (regulating synaptic membrane exocytosis 2)
- RPL35A (ribosomal protein L35a)
- RPS6KA2 (ribosomal protein S6 kinase A2)
- RUNX1 (RUNX family transcription factor 1)
- SIGLEC7 (sialic acid binding Ig like lectin 7)
- SKIL (SKI like proto-oncogene)
- SLA (Src like adaptor)
- SLC22A14 (solute carrier family 22 member 14)
- SLC35D1 (solute carrier family 35 member D1)
- SLC6A6 (solute carrier family 6 member 6)
- SRP72 (signal recognition particle 72)
- STK24 (serine/threonine kinase 24)
- SYT12 (synaptotagmin 12)
- TACR1 (tachykinin receptor 1)
- TFR2 (transferrin receptor 2)
- TLR6 (toll like receptor 6)
- TNN (tenascin N)
- UBE2I (ubiquitin conjugating enzyme E2 I)
- USP2 (ubiquitin specific peptidase 2)
- VPS50 (VPS50 subunit of EARP/GARPII complex)
- WHRN (whirlin)
- XRCC6 (X-ray repair cross complementing 6)
- ZNF224 (zinc finger protein 224)
- ZNF688 (zinc finger protein 688)

Decreased expression (98):
- TUBA4B (tubulin alpha 4b)
- TRABD (TraB domain containing)
- BAHD1 (bromo adjacent homology domain containing 1)
- ZNF428 (zinc finger protein 428)
- ASPSCR1 (ASPSCR1 tether for SLC2A4, UBX domain containing)
- ZFHX3 (zinc finger homeobox 3)
- ZNF552 (zinc finger protein 552)
- PCDH17 (protocadherin 17)
- UAP1L1 (UDP-N-acetylglucosamine pyrophosphorylase 1 like 1)
- NDRG4 (NDRG family member 4)
- HYI (hydroxypyruvate isomerase (putative))
- GCNT2 (glucosaminyl (N-acetyl) transferase 2 (I blood group))
- IFI44L (interferon induced protein 44 like)
- AGO4 (argonaute RISC component 4)
- CRYBB2P1 (crystallin beta B2 pseudogene 1)
- RAB3A (RAB3A, member RAS oncogene family)
- BEND5 (BEN domain containing 5)
- RAB33B (RAB33B, member RAS oncogene family)
- MGAT4A (alpha-1,3-mannosyl-glycoprotein 4-beta-N-acetylglucosaminyltransferase A)
- EGR2 (early growth response 2)
- PRSS22 (serine protease 22)
- PRR15L (proline rich 15 like)
- APBB3 (amyloid beta precursor protein binding family B member 3)
- RIGI (RNA sensor RIG-I)
- DDN (dendrin)
- RGS17 (regulator of G protein signaling 17)
- SETBP1 (SET binding protein 1)
- PHC1 (polyhomeotic homolog 1)
- POMT1 (protein O-mannosyltransferase 1)
- CGREF1 (cell growth regulator with EF-hand domain 1)
- GLB1L (galactosidase beta 1 like)
- R3HCC1L (R3H domain and coiled-coil containing 1 like)
- CYP27A1 (cytochrome P450 family 27 subfamily A member 1)
- UGT8 (UDP glycosyltransferase 8)
- C1RL (complement C1r subcomponent like)
- STAG3 (STAG3 cohesin complex component)
- MED15 (mediator complex subunit 15)
- BTC (betacellulin)
- TRAF2 (TNF receptor associated factor 2)
- IFI6 (interferon alpha inducible protein 6)
- BACH2 (BACH transcriptional regulator 2)
- MYO1F (myosin IF)
- HLX (H2.0 like homeobox)
- TMEM132A (transmembrane protein 132A)
- ASAP3 (ArfGAP with SH3 domain, ankyrin repeat and PH domain 3)
- ZNF671 (zinc finger protein 671)
- SNPH (syntaphilin)
- PTPRH (protein tyrosine phosphatase receptor type H)
- ZBTB6 (zinc finger and BTB domain containing 6)
- ATP8B2 (ATPase phospholipid transporting 8B2)
- MTNAP1 (mitochondrial nucleoid associated protein 1)
- DUSP8 (dual specificity phosphatase 8)
- PDE8B (phosphodiesterase 8B)
- KIRREL1 (kirre like nephrin family adhesion molecule 1)
- INPPL1 (inositol polyphosphate phosphatase like 1)
- PPP1R9A (protein phosphatase 1 regulatory subunit 9A)
- H4C4 (H4 clustered histone 4)
- MFHAS1 (multifunctional ROCO family signaling regulator 1)
- FMO4 (flavin containing dimethylaniline monoxygenase 4)
- MMRN2 (multimerin 2)
- TSC22D4 (TSC22 domain family member 4)
- FMOD (fibromodulin)
- ECM1 (extracellular matrix protein 1)
- PRR4 (proline rich 4)
- HERC6 (HECT and RLD domain containing E3 ubiquitin protein ligase family member 6)
- ODF2 (outer dense fiber of sperm tails 2)
- KLHL28 (kelch like family member 28)
- TCTN1 (tectonic family member 1)
- RNF39 (ring finger protein 39)
- HOXC11 (homeobox C11)
- TRAPPC14 (trafficking protein particle complex subunit 14)
- GNAZ (G protein subunit alpha z)
- CYP26B1 (cytochrome P450 family 26 subfamily B member 1)
- ZDHHC14 (zDHHC palmitoyltransferase 14)
- BAK1 (BCL2 antagonist/killer 1)
- PLEKHB1 (pleckstrin homology domain containing B1)
- SPRYD7 (SPRY domain containing 7)
- MFGE8 (milk fat globule EGF and factor V/VIII domain containing)
- PACS1 (phosphofurin acidic cluster sorting protein 1)
- LSM14B (LSM family member 14B)
- GLS2 (glutaminase 2)
- EYA4 (EYA transcriptional coactivator and phosphatase 4)
- OLFML2A (olfactomedin like 2A)
- NAB2 (NGFI-A binding protein 2)
- HROB (homologous recombination factor with OB-fold)
- ARID3B (AT-rich interaction domain 3B)
- POMT2 (protein O-mannosyltransferase 2)
- TLR2 (toll like receptor 2)
- IL11RA (interleukin 11 receptor subunit alpha)
- ST6GALNAC2 (ST6 N-acetylgalactosaminide alpha-2,6-sialyltransferase 2)
- ERAP2 (endoplasmic reticulum aminopeptidase 2)
- LMNB1 (lamin B1)
- ABL2 (ABL proto-oncogene 2, non-receptor tyrosine kinase)
- H1-3 (H1.3 linker histone, cluster member)
- TENM4 (teneurin transmembrane protein 4)
- MMP3 (matrix metallopeptidase 3)
- ZNF358 (zinc finger protein 358)
- MTA2 (metastasis associated 1 family member 2)

Gene list: methazolamide-5794
